Gene list: C11ORF68
Species: Homo sapiens
Database: Enrichr library LINCS L1000 CRISPR KO Consensus Sigs
Set type: genes differentially expressed after knockdown, knockout, mutation or overexpression of the named gene
Resource: https://maayanlab.cloud/sigcom-lincs/#/Download

Up-regulated or higher (245):
NUPR1, ZNHIT1, FGL2, FIS1, GPNMB, CXCL12, PANK2, BLVRB, TM4SF5, NKG7, MUC5AC, CD40, TMEM45A, SERPINA5, CHIC2, DNAJA3, CXCL10, NPTX2, FGFR2, ACAA1, MAFB, CITED2, BIRC3, TES, SRCAP,
BTK, NR0B1, ARG1, CYP4B1, PDAP1, SCAND1, CHRDL1, RTN1, TBC1D9, ERI2, SERPINB3, GPRC5A, TST, RBM47, GPRC5C, PTGS2, INAVA, SLC6A14, FCGR2A, CFD, ERBB3, NVL, PLN, CYBB, POR,
CCL19, CLCA2, JUP, KYNU, GNB2, SLPI, FGF13, MSMB, SULT1A1, CLU, ANXA4, POP7, SERPINB7, GZMA, PEG10, FAM114A1, C1R, HSPA2, PLAC8, FGB, KLK8, AOC3, MKKS, ZYX, LYZ,
FPR1, KLF11, NPIPB3, TIMM17B, PRSS8, ELF4, CSTA, CFB, CYP4F3, COXFA4L2, VAMP8, PROM1, ITGA4, RRM2, ALB, FCER1A, SERPINF2, DCN, CHST1, TMPRSS3, GPRC5B, NPEPL1, CCL2, S100A8, PLAAT4,
TDO2, VNN1, APMAP, DSE, THBS2, F5, FXYD3, VCAM1, KLK11, HSPB1, ARNT2, KLK5, TOX3, ALDH1A1, S100A12, TSPAN15, CST3, ROBO1, CP, WDR13, CXCL11, BPHL, CSF1R, IL1RN, FCER1G,
NDUFB7, KMO, GPX3, PXDC1, SDC1, ORC1, PSMF1, ITIH3, SERPINB2, SDC4, SOD2, TFAP2C, CCL20, FCGR2B, ADGRG6, TFPI, FCGR2C, HSPA6, RNF167, LGALS2, C3, CFH, CD93, FABP4, PDGFRL,
PDZK1IP1, GALNT14, APOBEC3G, KAZN, HBB, ST6GAL1, CLGN, SLC25A6, NPY1R, KRT23, RND3, TPSAB1, CRISP3, LST1, ADH1B, DEPP1, CPE, POLR2J2, RARRES2, GUCY1A1, IDH3B, KCNS3, WT1, S100A9, OBSL1,
HMGCS1, CCR2, CLEC10A, TPSB2, FBLN2, PPIF, AOX1, IL6, RXYLT1, PGLS, HLA-DQA1, EIF6, CYB5A, CDK14, NPR1, EFNA1, CXCL9, RASGRP1, PYCARD, MX2, FGG, TFPI2, C1QA, S100P, LPAR6,
UCP2, PRKAR2B, ELAVL3, COPS7A, CLIC2, KIAA0930, MS4A4A, AZGP1, SYNGR3, CCL5, HSD17B2, HCK, UGP2, POMZP3, MNDA, DHRS7B, DEFB1, SLC24A3, PON3, CLSTN3, SLC12A9, WFDC2, FILIP1L, MYCL, CCN5,
IMP4, RAB13, CLEC7A, IDO1, AGTR1, ASS1, S100A14, STK39, MRPL12, TNFSF10, PLXNB2, HSPA1A, BCAM, VGLL4, COG7, PSCA, AKR1B10, CXCL13, PLK2, GCNT3

Down-regulated or lower (247):
ACAA2, ACP6, ACSL5, ACTC1, ADAM12, ADAM19, ADO, ALCAM, ALDH1A3, ANP32E, AOC1, AP3B1, AQP4, ARMCX2, ATP1A2, ATP1B3, ATP8A1, AUTS2, BCAT1, BEX3, BHLHE41, BIN1, BMP4, BTNL8, CADM1,
CALCA, CCND1, CCND2, CD320, CD83, CDH17, CDH2, CEP170, CHAC1, CHD7, CHEK1, CHMP2B, CHRNA3, CHRNA5, CHST11, CNR1, COL9A3, CPM, CSNK1A1, CTSZ, CXADR, CXCL14, CYTH1, DACH1, DACT1,
DDHD2, DDR2, DDX21, DEFA5, DEFA6, DIO2, DIRAS3, DKK1, DOCK1, DPY19L1, DUSP2, EDNRB, EGR1, EGR2, EGR3, EPHB2, FABP5, FABP7, FDX1, FGF1, FGF2, FKBP10, FKBP11, FMO2, FNDC3A,
FOXF1, FSTL1, FUT8, GAL, GAP43, GGH, GMFB, GNAS, GOLGA8A, GOLIM4, GOLM1, GPA33, GPM6A, GPM6B, GPX7, GSTM3, HAS2, HERPUD1, HEY1, HIP1, HK1, HMBOX1, HNRNPA2B1, HS2ST1, HSP90B1,
HSPA5, ID3, IGFBP6, IKBKE, IL6ST, IMPA1, IRF4, IRX5, ISL1, ITGA10, ITGA6, ITM2A, JAM2, JAM3, KCNJ2, KLF9, KRT5, LEF1, LGALS1, LGR5, LPL, LRP4, LRRN3, LTBP1, MAP1A,
MAP2K6, MAP4K4, MAP7, MDFIC, MEX3C, MFAP2, MKNK2, MMP12, MPPED2, MSN, MSX1, MYL1, MYL2, NCAPD3, NEBL, NES, NPM1, NPR3, NR2F1, NRCAM, NTM, NUDT21, PAM, PBX3, PCDH9,
PCNX4, PDE4D, PDE4DIP, PDP1, PGGHG, PKIA, PLAT, PLS3, PMP2, PMP22, PNISR, POPDC3, POSTN, PRDX2, PRKD3, PRR16, PSAT1, PTCH1, PTN, PTPRD, PTPRE, PTPRG, RAB23, RASIP1, RBM26,
RBM34, RBP1, RCN1, REG3A, RHOA, RHOBTB3, RPS6KA2, RSAD1, RTN2, RUBCNL, S100A10, SATB2, SCD, SCG2, SCG5, SEL1L3, SERPINE2, SGPP1, SIM2, SIPA1L1, SIRT3, SLC16A1, SLC16A4, SLC35G2, SLC7A1,
SLC7A11, SLC7A5, SLC7A6, SMARCA1, SPRY1, SPRY2, SRPX, SRPX2, SRSF5, STC2, STK10, STK17A, STT3A, SYNM, TACC1, TBX3, TCTN2, TGIF1, THYN1, TLR4, TM6SF1, TMEM47, TNC, TNNC1, TNPO1,
TOX, TPBG, TPD52, TSPAN5, TTN, TUBB2B, TYRP1, UBR5, USH1C, VIM, VOPP1, WASHC4, WIF1, WLS, WWC3, WWTR1, ZBTB1, ZDHHC6, ZEB1, ZNF22, ZNF266, ZNF423
